# AB-34-RQ73_0.01uM

Organism: Homo sapiens
Source: Harmonizome dataset NIBR DRUG-seq U2OS MoA Box Gene Expression Profiles
Set type: drug perturbation
Association: gene-drug perturbation associations by differential expression of gene following drug perturbation
Measurement: gene expression by RNA-seq

Dose=0.01uM, Oxaprotiline, Norepinephrine Reuptake Inhibitors targeting SLC6A2 (Novartis, 38207)

Increased expression (12):
ATOX1, RPS29, RPL38, COX6B1, RPS21, RPS14, PRDX5, UBC, RSL24D1, C19orf33, ROMO1, RPLP2

Decreased expression (3):
- LRRC37B (leucine rich repeat containing 37B)
- SPG21 (SPG21 abhydrolase domain containing, maspardin)
- NFKBIA (NFKB inhibitor alpha)

Link: https://pubchem.ncbi.nlm.nih.gov/compound/38207
